Gene list: Trans-Platinum(II)Diammine Dichloride-0.5 mg/kg in Saline-Rat-Kidney-14d
Species: Rattus norvegicus
Database: Enrichr library DrugMatrix
Set type: genes differentially expressed in rat or human cells and tissues after a compound
Resource: https://ntp.niehs.nih.gov/drugmatrix/

Up-regulated or higher (336):
Abcc4, Abhd14a, Acadm, Acox1, Acta2, Actl6a, Acy1, Adh1c, Adora3, Agpat1, Agxt2, Ahcy, Akr1b1, Akt1, Alad, Amacr, Anapc2, Anpep, Anxa5, Ap2m1, Arf3, Arhgap18, Arl6ip5, Aspg, Atp1b1,
Atp5mc2, Atp5mc3, Atp5pb, Atp5po, Atp6ap2, Atp6v0b, Atp6v1c1, Baat, Babam2, Banf1, Bola3, Bri3, Brk1, C18h18orf32, C1qbp, Calm2, Capg, Cbs, Cdc42, Cdc50a, Cdc50b, Cdhr5, Cdkn1c, Cdo1, Ces1c,
Cfl1, Chchd3, Chst10, Cisd3, Clcnka, Clec4a3, Clk4, Clns1a, Cltrn, Col18a1, Col4a5, Commd9, Cope, Cops4, Copz1, Cox5a, Cox7b, Cpne8, Cr1l, Crat, Cryab, Csad, Csrp1, Ctbp1, Ctsd,
Ctsh, Ctss, Cuta, Cxcl10, Cyp2e1, Cyp4a8, Dao, Dapk1, Dcn, Dcxr, Defb1, Dek, Depp1, Dhrs11, Dio1, Dstn, Dynll1, Eci3, Edf1, Egf, Emc10, Eml2, Enpep, Ephx1, Etnk1,
Exosc4, Fam120a, Fh, Fhl1, Flna, Fmo3, Foxa3, Furin, G0s2, G6pc1, Gabarap, Galnt11, Ggh, Ghdc, Gipc1, Gldc, Glod5, Glul, Gpbp1, Gpx2, Grem1, Grn, Gstm1, Haao, Hadhb,
Hao2, Hemk1, Hexa, Hk1, Hnmt, Hnrnpa1, Hnrnpk, Hpn, Hrg, Hspa4, Idh3g, Ift38, Igfbp5, Inhbe, Ints14, Ip6k1, Isyna1, Itm2c, Itpa, Jade1, Jtb, Klc4, Pnp, Lamtor1, Ldha,
Lrp2, Macroh2a1, Mapt, Mcrip2, Mdh2, Mgat3, Miga2, Mpc1, Mpp1, Mpst, Mrps23, Mrps5, Mtarc2, Mustn1, Nat8f3, Ndrg4, Ndufaf7, Ndufb10, Ndufb8, Nedd4, Nedd8, Nhej1, Nherf1, Niban2, Nit2,
Nlgn2, Nme2, Nnt, Nudt4, Nupr1, Odc1, Ostf1, P4hb, Pabir1, Pacsin2, Papss1, Pbld1, Pcolce, Pcsk6, Pdia3, Pecr, Per1, Pfdn1, Pgam1, Pgap2, Pgk1, Phb2, Plec, Plin3, Plpbp,
Pnpla2, Polr2f, Polr2g, Popdc2, Ppfibp1, Ppp1cb, Ppp1cc, Ppp1r18, Ppp1r1a, Ppp2ca, Ppp2r2d, Ppp3r1, Prdx1, Prdx2, Prelid1, Prodh2, Prph, Prss8, Psmb3, Psmb7, Psmc1, Psmd2, Psme1, Psmg1, Pten,
Ptger3, Pts, Pttg1ip, Rack1, Ranbp1, Rap1gap, Rb1, Rbbp6, Rbis, Rerg, Retsat, RGD1561181, Rheb, Rnpep, Rpl10, Rpl29, Rpl32, Rpl39, Rps10, Rps15, Rps19, Rps3a, Rtcb, Rtel1, Rufy1,
S100a1, S100a4, Sae1, Samm50, Scamp2, Sdcbp, Sdhb, Sdhd, Selenop, Sert1, Sgta, Sh3bgrl3, Shmt2, Slc12a2, Slc22a2, Slc22a5, Slc25a10, Slc25a3, Slc27a2, Slc3a1, Slc48a1, Slc4a11, Slc6a12, Slc7a12, Slco4a1,
Smad5, Smpd1, Snn, Snrpel1, Snx3, Snx6, Sostdc1, Sparc, Spcs3, Spp1, Spp2, Sptbn1, Src, Srrm2, St3gal5, Strn4, Stx7, Sub1, Sult1a1, Swi5, Tacstd2, Tcp1, Thnsl2, Timm13, Timm17a,
Timm23, Tln1, Tmbim6, Tmed10, Tmed2, Tmed4, Tmed7, Tmed9, Tmem134, Tmem14c, Tmem223, Tmlhe, Tmt1a, Tnf, Tpd52l1, Tprg1l, Tpt1, Trappc2, Tspan12, Tuba1b, Tyrobp, Umod, Upb1, Uqcrh, Urod,
Uso1, Usp2, Vdac2, Vdac3, Vim, Vps25, Wls, Wsb2, Zfp260, Zfp524, Zfyve1

Down-regulated or lower (264):
Aadat, Abhd14b, Abhd17c, Acaa1b, Acaa2, Acadl, Acat1, Acsl3, Acsm2, Acss2, Adhfe1, Adss2, Auh, Ak2, Akr1a1, Aldh6a1, Ammecr1l, Ankrd13c, Anp32a, Apcs, Arf4, Arl1, Arl15, Arl2bp, Arl8b,
Armc1, Atp2b1, Atp5f1a, Atp5f1c, Atp5f1d, Atp5mc1, Atp6v1a, Atrnl1, Bckdhb, Bkgd, Bmal1, Bnip3l, Bsg, Btf3, Ca2, Calm3, Canx, Ccdc47, Ccni, Cd74, Cdh1, Cela1, Cert1, Chd1l, Chmp5,
Cib1, Clp1, Clpx, Clta, Cmbl, Cndp1, Coa5, Col6a3, Commd8, Comt, Copb2, Coprs, Cops9, Cotl1, Cpeb4, Cstb, Cxcl12, Cxxc5, Cycs, Dab2ip, Dcun1d5, Ddc, Ddit4l, Ddx6, Decr1,
Degs1, Dnaaf9, Dnaja2, Dnpep, Dohh, Dpp7, Dram2, Dusp7, Eif5, Emc3, Epcam, Ermp1, Ethe1, Fahd1, Fam20c, Fbln5, Fbp1, Fbxo9, Folr1, Fth1, Fundc1, Fxyd2, Gadd45a, Gatm, Gbe1,
Gclc, Gclm, Gda, Gdi2, Gnptg, Gpm6a, Gpx3, Grhpr, Grpel1, Gspt1, Gsta2, Gstp1, Gstt3, Hacl1, Hbs1l, Hmga2, Hmgn1, Hprt1, Hspa5, Hspe1, Iah1, Igfbp3, Immt, Inpp5f, Kank1,
Kiaa1191, Kifc1, Klf9, Klk1b3, Kmo, Krt7, Lactb2, Lamp2, Lamtor2, Laptm4b, Ldhd, Lhpp, LOC103690178, LOC690109, Lrpap1, Lsm14a, Maf, Marchf6, Mrfap1, Mrpl16, Mrpl32, Mrpl41, Mrps35, Mrps7, Msrb1,
Nap1l4, Ncbp1, Ndrg1, Ndufa3, Ndufa5, Nfe2l2, Nid2, Nit1, Nob1, Nop53, Nr1h4, Nrep, Nsa2, Nt5e, Oplah, Palm2akap2, Park7, Parp16, Pcbp1, Pccb, Pck1, Pdcd7, Pdk3, Perp, Pfdn5,
Pkig, Pklr, Plac8, Plekha1, Pole4, Ppp2cb, Prlr, Prpsap2, Psat1, Psph, Ptcd3, Pyroxd2, Rab11fip3, Rab29, Rab5if, Rbm39, Ren, RGD1564906, Rnasek, Rnf19a, Rnf5, Rpl12, Rpl23, Rpl6, Rps11,
Rpsa, RT1-Da, Scnm1, Scoc, Sdf4, Sec23b, Secisbp2l, Selenof, Slc16a1, Slc22a1, Slc25a36, Slc25a4, Slc40a1, Slc4a4, Smtnl2, Snrpb, Snw1, Snx5, Son, Srsf11, Srsf5, Ssr2, Stat3, Stmn1, Sult1c2a,
Dst, Sumo3, Tagln2, Taldo1, Tardbp, Tbc1d14, Tff3, Thada, Tm9sf1, Tmem176a, Tmem252, Tmem256, Tnfrsf11b, Tns1, Top1, Tpcn1, Trappc1, Tsc22d1, Tsc22d4, Txn1, Uba2, Ube2b, Ube2z, Ubl3, Ugdh,
UGT1A6, Uhrf2, Uqcrc2, Vapb, Vcam1, Vegfa, Washc3, Wbp1l, Wbp2, Wdr1, Ybx3, Zeb1, Zfp36l1, Zfx
